# CPC006 A375 24H-BRD-K15563106-177.6

Organism: Homo sapiens
Source: Enrichr library LINCS L1000 Chem Pert
Set type: genes differentially expressed after treatment with a drug or compound
Resource: https://clue.io/

Up-regulated or higher (129):
- AAMDC (adipogenesis associated Mth938 domain containing)
- ABR (ABR activator of RhoGEF and GTPase)
- ACOX1 (acyl-CoA oxidase 1)
- ACTL7A (actin like 7A)
- ADCY2 (adenylate cyclase 2)
- ADH5 (alcohol dehydrogenase 5 (class III), chi polypeptide)
- AFF1 (ALF transcription elongation factor 1)
- AKR1C2 (aldo-keto reductase family 1 member C2)
- ALDH1L1 (aldehyde dehydrogenase 1 family member L1)
- ALG8 (ALG8 alpha-1,3-glucosyltransferase)
- ANGPT2 (angiopoietin 2)
- ANP32A (acidic nuclear phosphoprotein 32 family member A)
- AP1S1 (adaptor related protein complex 1 subunit sigma 1)
- APAF1 (apoptotic peptidase activating factor 1)
- APOE (apolipoprotein E)
- APOOL (apolipoprotein O like)
- ARG1 (arginase 1)
- ARHGEF3 (Rho guanine nucleotide exchange factor 3)
- ARL4A (ARF like GTPase 4A)
- ASCL1 (achaete-scute family bHLH transcription factor 1)
- ASPH (aspartate beta-hydroxylase)
- ASRGL1 (asparaginase and isoaspartyl peptidase 1)
- ATP2B1 (ATPase plasma membrane Ca2+ transporting 1)
- ATXN2L (ataxin 2 like)
- AURKA (aurora kinase A)
- B4GALT4 (beta-1,4-galactosyltransferase 4)
- BICRAL (BICRA like chromatin remodeling complex associated protein)
- BRD3OS (BRD3 opposite strand)
- BTF3P11 (basic transcription factor 3 pseudogene 11)
- C2CD5 (C2 calcium dependent domain containing 5)
- C5 (complement C5)
- CBLL1 (Cbl proto-oncogene like 1)
- CCDC144A (coiled-coil domain containing 144A)
- CCL25 (C-C motif chemokine ligand 25)
- CCND1 (cyclin D1)
- CDH3 (cadherin 3)
- CDHR1 (cadherin related family member 1)
- CEP76 (centrosomal protein 76)
- CHAC1 (ChaC glutathione specific gamma-glutamylcyclotransferase 1)
- CHMP4A (charged multivesicular body protein 4A)
- CLCNKB (chloride voltage-gated channel Kb)
- CMAS (cytidine monophosphate N-acetylneuraminic acid synthetase)
- CPD (carboxypeptidase D)
- CYP2E1 (cytochrome P450 family 2 subfamily E member 1)
- DAPK1 (death associated protein kinase 1)
- DCAF10 (DDB1 and CUL4 associated factor 10)
- DCAF11 (DDB1 and CUL4 associated factor 11)
- DDX31 (DEAD-box helicase 31)
- DNASE1L2 (deoxyribonuclease 1 like 2)
- DNMT3L (DNA methyltransferase 3 like)
- DTL (denticleless E3 ubiquitin protein ligase adapter)
- DYRK2 (dual specificity tyrosine phosphorylation regulated kinase 2)
- EEF1E1 (eukaryotic translation elongation factor 1 epsilon 1)
- ELAVL2 (ELAV like RNA binding protein 2)
- ENC1 (ectodermal-neural cortex 1)
- ERG (ETS transcription factor ERG)
- ERLIN1 (ER lipid raft associated 1)
- FAM13B (family with sequence similarity 13 member B)
- FOXC2 (forkhead box C2)
- FOXRED2 (FAD dependent oxidoreductase domain containing 2)
- GAL3ST1 (galactose-3-O-sulfotransferase 1)
- GLUL (glutamate-ammonia ligase)
- GNL3L (G protein nucleolar 3 like)
- GPD2 (glycerol-3-phosphate dehydrogenase 2)
- GRIK5 (glutamate ionotropic receptor kainate type subunit 5)
- GUF1 (GTP binding elongation factor GUF1)
- HECW1 (HECT, C2 and WW domain containing E3 ubiquitin protein ligase 1)
- HHLA1 (HHLA1 neighbor of OC90)
- HLF (HLF transcription factor, PAR bZIP family member)
- HS2ST1 (heparan sulfate 2-O-sulfotransferase 1)
- HSD17B11 (hydroxysteroid 17-beta dehydrogenase 11)
- ID2 (inhibitor of DNA binding 2)
- IFT122 (intraflagellar transport 122)
- INF2 (inverted formin 2)
- ING1 (inhibitor of growth family member 1)
- ITGB1BP1 (integrin subunit beta 1 binding protein 1)
- ITGB5 (integrin subunit beta 5)
- ITGB6 (integrin subunit beta 6)
- JUN (Jun proto-oncogene, AP-1 transcription factor subunit)
- KCND3 (potassium voltage-gated channel subfamily D member 3)
- KLHL26 (kelch like family member 26)
- KRT5 (keratin 5)
- LAMP2 (lysosome associated membrane protein 2)
- MACO1 (macoilin 1)
- MAGOHB (mago homolog B, exon junction complex subunit)
- MAPRE3 (microtubule associated protein RP/EB family member 3)
- MIIP (migration and invasion inhibitory protein)
- MLEC (malectin)
- MTMR7 (myotubularin related protein 7)
- NCR1 (natural cytotoxicity triggering receptor 1)
- NPM1 (nucleophosmin 1)
- NPM3 (nucleophosmin/nucleoplasmin 3)
- NR0B1 (nuclear receptor subfamily 0 group B member 1)
- NR0B2 (nuclear receptor subfamily 0 group B member 2)
- NR3C1 (nuclear receptor subfamily 3 group C member 1)
- OAT (ornithine aminotransferase)
- PAX4 (paired box 4)
- PCNX1 (pecanex 1)
- PGGT1B (protein geranylgeranyltransferase type I subunit beta)
- PIH1D1 (PIH1 domain containing 1)
- PLCE1 (phospholipase C epsilon 1)
- PLS1 (plastin 1)
- PPP2R5D (protein phosphatase 2 regulatory subunit B'delta)
- PRKAG2 (protein kinase AMP-activated non-catalytic subunit gamma 2)
- PRPH (peripherin)
- PSMG1 (proteasome assembly chaperone 1)
- PTK2B (protein tyrosine kinase 2 beta)
- PTMA (prothymosin alpha)
- SIGLEC8 (sialic acid binding Ig like lectin 8)
- SLC27A3 (solute carrier family 27 member 3)
- SMNDC1 (survival motor neuron domain containing 1)
- SPICE1 (spindle and centriole associated protein 1)
- TALDO1 (transaldolase 1)
- TANC2 (tetratricopeptide repeat, ankyrin repeat and coiled-coil containing 2)
- TBC1D1 (TBC1 domain family member 1)
- TCERG1 (transcription elongation regulator 1)
- TCP11L1 (t-complex 11 like 1)
- TCTA (T cell leukemia translocation altered)
- TG (thyroglobulin)
- TGFB2 (transforming growth factor beta 2)
- THAP11 (THAP domain containing 11)
- TPI1 (triosephosphate isomerase 1)
- UBQLN2 (ubiquilin 2)
- UFM1 (ubiquitin fold modifier 1)
- UNC93B1 (unc-93B1 regulator of TLR signaling)
- YME1L1 (YME1 like 1 ATPase)
- ZNF329 (zinc finger protein 329)
- ZNF512B (zinc finger protein 512B)
- ZWINT (ZW10 interacting kinetochore protein)

Down-regulated or lower (224):
BCAT1, GTF2I, ARHGEF40, ADD3, DYNLL1, EPHA4, POU4F3, C22orf31, CAPNS1, GPATCH3, H2BC5, ATP2B1, ENOPH1, CNOT4, PCM1, NDUFS3, MAPKAPK5, POU4F2, NUMA1, CD7, AHCYL2, TOP2A, MTFR1, AP4S1, H2AC8,
ASB1, FXYD3, ST6GALNAC2, NGRN, CIC, GRK3, MELK, CALCB, COL11A2, CALML4, B3GALT2, CA12, ARL1, RALB, HROB, CD320, CASP3, COPE, COL5A1, DNAJC1, ADPRH, COL11A1, EGFR, LSR, GK,
FCAR, AICDA, DUSP4, EBP, DAXX, KCNA6, NTRK2, FLJ11292, CALR, CLDN9, IGF1R, ATG12, OXCT1, CDC14A, TFDP1, ATP8B4, PSME2, ANO10, GABRA5, EGFL6, CNN3, RAB11FIP2, CPS1-IT1, LYRM1, ZNF586,
RXYLT1, PHGDH, CDC16, CAND2, CES3, GMIP, ZC2HC1C, CADM4, COL10A1, DHRS12, PDLIM2, ATP5PB, CDH18, CNIH1, HES1, FBXW4P1, FUBP1, CACFD1, MYL9, ARMC9, DPT, FGF18, GCAT, NPRL3, COL18A1,
ERN1, HNRNPC, DAG1, CCZ1, FOXO3, DEGS1, CD84, FRAT2, LAMP5, BACH1, COPZ2, NALF2, APAF1, CCL18, CENPA, HAUS7, CD47, ANKRD13C-DT, GPR25, AADAC, ABLIM1, CNTLN, GTF2A1, RTL10, PLXNC1,
TIMM17B, CD86, FLOT1, ARMC8, PTK2, FGFR2, CPS1, RRP12, NENF, PPID, LINC00574, GPLD1, ATP5MJ, GTF2H4, ARHGAP28, CPNE1, GYG2, ACOT13, NPEPL1, FDFT1, CIB2, PIGB, RPN1, C2, DEPDC5,
ARID1A, COA1, CASP10, CAPRIN1, APPBP2, PPAT, COL2A1, CENPE, SACK1E, PPIG, CHL1, ELMO1, ANKRD55, ACAD8, STAT5B, GPX7, NRXN2, DKC1, EXOSC2, DLD, FAM215A, CAMK2B, C2CD2, EIF5A, RPL23AP7,
CETP, SLC37A4, FERMT2, ACKR4, H2AZ2, GRAMD1C, EYA2, HBB, COL4A6, ADCY1, KIFBP, SLC35F6, CDC123, SPR, PLEKHJ1, ALPL, CAND1, PPWD1, DBN1, FH, SPINK2, ANXA5, CDKL5, ARHGAP33, C6orf62,
ETV5, CDC45, WASF3, ACTR5, ANKRD27, EIF4G1, ARHGAP25, H2BC9, ACTB, AQP1, CD6, CPSF7, PEBP1, BTN3A1, GUCA2B, KCNN2, EID1, ESRRA, CYP2D6, COMT, GFI1B, ARHGDIB, COCH, ADCY2
